Maxipromoter strains hprt generated novel, PMC6456315 (Table1)
Homo sapiens, Enrichr library Table Mining of CRISPR Studies

Study: PMC6456315
Set type: hits from tables of published CRISPR screens

Genes (10):
- SLITRK6 (SLIT and NTRK like family member 6)
- SPRY1 (sprouty RTK signaling antagonist 1)
- KCNA4 (potassium voltage-gated channel subfamily A member 4)
- SOX3 (SRY-box transcription factor 3)
- CRH (corticotropin releasing hormone)
- NPY2R (neuropeptide Y receptor Y2)
- CLDN5 (claudin 5)
- AGTR1 (angiotensin II receptor type 1)
- NEUROD6 (neuronal differentiation 6)
- HTR1B (5-hydroxytryptamine receptor 1B)
